Organism: Homo sapiens
Source: KnockTF
Method: differential expression after knockdown or knockout of a transcription factor or cofactor; direction is not given

Most changed genes, in the source's order (500):
TCIM, SOX18, GLYATL1, SAXO2, FCGR1A, CAPZA3, WNT11, TSPAN1, PRKACG, CELA2B, TAAR1, ANKRD2, HPN, SYDE2, IYD, ARHGDIG, TMEM130, CFAP97D1, SUN3, PROK2, MRPL45P2, NLRP11, SOSTDC1, RAB40A, CHRM1,
PTTG2, AADACL2, C1orf220, TCEAL7, CHAT, FOXD2, KLRC3, IFI27, HTR1D, UGT2A3, ZNF713, TMEM17, RFPL1S, IFNK, ATP12A, GPIHBP1, KCNK2, TAC1, PRRT2, LINC02909, CPA1, ZNF415, DPPA2, ORM1, USH2A,
SLC37A2, NKAIN3, CCDC83, CCT8L2, SPAG17, CCL17, GAS8-AS1, LYPD5, CYP4Z2P, INMT, LRFN5, IL10, AACSP1, SPATA9, GPR20, SLC46A3, SGIP1, HSD11B2, CIB4, NKX6-2, LOC441454, SOST, PSG3, UGT2B17, RGS18,
DNASE2B, ANKRD30B, GABRP, TST, TEDDM1, CIMIP2C, AFP, TIGIT, CBFA2T3, SNPH, SLC26A9, NUDT12, PRIMA1, ZNF705G, LOC100129620, BST2, SI, DLEU2L, GSTT2, DEFB123, FAM170B, LIAS, ACTL9, ADGRE3, IL12RB2,
CD38, PEAR1, LOC440704, LRRC32, H2BC11, TCP10L3, RGS22, S100A7, PXDNL, C3P1, RNF175, KIAA0087, MGC27382, GP9, SLC6A18, SIT1, SFTA1P, EIF4A2, HYAL3, FAM47E, CDH9, EYA2, SPNS3, PADI3, FUT5,
STK32C, LGSN, ATP6V0A4, E2F5, COXFA4L3, CNTF, NPVF, GPR3, GPR65, FREM2, FABP2, LRRC2, GIMAP2, HMCN1, PDCL2, FAM99B, OR2L13, P2RX5, LOC100130872, CALR3, CD19, AIRE, ADGRD2, SLC13A2, DMAP1,
IL13RA2, OGDHL, IL33, CBLIF, RIPPLY1, LOC152225, IGSF9, MYO1F, SNORD114-3, DEPP1, SPIC, GPD1L, MMP20, SLC30A2, SERPINB12, MSLN, PLCZ1, SLC27A5, CLUL1, SDR9C7, FN3K, TSPOAP1, GRIK3, CHRNB4, THBS2,
SPMIP2, VIP, POU4F3, MBL2, SPAG4, CEBPE, ZSWIM4, KCNJ6, COX8C, GPR37, GUCY2C, RIBC2, OR1D5, ST6GALNAC3, NKD2, GABRA3, APCDD1L, GPBAR1, HSPB9, KNCN, TSPYL6, MYH1, ELOA2, OXGR1, PELI2,
QPRT, FHL3, HCN2, LOC400891, SERPINC1, CHST8, ZSCAN4, SSTR1, RPRML, GPR146, SLC35F4, DRC10, NINJ2, SPN, C10orf71, SRRM5, OR2C3, RNF125, LOC100289473, H3C8, CRB2, FAM3B, USP29, SELENOP, C4BPB,
IL5, FOXG1, GSTA3, NKAIN1, GALNTL5, LRRC19, COL6A3, SAXO1, PHYHD1, BRSK2, SAMD13, GLT1D1, PLA2G2E, FHL1, LDHAL6A, SLC13A1, ADAM2, P2RX7, MIP, HSPB1, CCL18, PPARG, ZSWIM2, COL9A1, CRB1,
NECAB1, ADORA3, CD244, GNGT2, FGF19, ANGPTL7, LRRIQ1, RBPJL, CD5, C2CD4A, RCSD1, TM4SF5, NLRC3, FHOD3, FGF9, OAF, TMPRSS11E, TRHR, OLFM4, KRT19P2, CNTD1, CALCR, GPRC6A, RIPOR3, PRTN3,
CDK5R2, FCAMR, RGL4, RASGRP1, OR7C1, IGFBP5, PKD2L1, ZNF749, ADRA1B, KCNH4, WBP2NL, HLX, MYPN, TRAF2, SUSD5, MOGAT3, KRTAP5-2, ALPK3, FGF3, ZBTB7C, ARHGAP4, TMEM207, MAP1LC3B2, ALPI, PDZD9,
RHOBTB1, BCRP3, VTCN1, UPP1, RHOU, TUBB2B, PDK4, IZUMO1, LOC284294, SAG, IGSF21, HPR, PHF21B, MYCBPAP, POPDC2, CFAP161, IPCEF1, POU5F2, TBXT, LYVE1, FOXO4, HSD3B1, ZNF417, MYL9, MMP21,
HPCA, BMF, PDE2A, GJC2, FAT3, COL6A5, KCNV2, IL32, DPPA5, IFI44L, ZBTB42, TSPAN12, GSPT2, LONRF2, FAM153A, BRSK1, CLEC10A, EPHX2, TMEM63C, SLC8A3, COL9A3, SPRR2B, RPE65, HVCN1, SNAI1,
LFNG, SLC16A4, CD300LD-AS1, KRT40, SLC17A6, INSM1, DIO3, MGC45800, NOP53, MYEOV, F2, RAB40AL, FNDC1, DIO2, NEU4, HS3ST6, RTN4RL2, IGSF22, GIP, ANKLE1, GGN, RRN3P2, HTRA4, IDI2, RHCG,
KIAA1755, SERPINB2, TCF15, SPMIP3, TMEM64, PAPOLB, SLC6A1, SHISA3, PCK1, GAS2, LRRTM2, CD1C, LHX2, SNORA37, NOG, MARCO, TMEM217, EXTL1, OLFM1, SMIM43, CPB2, CHIA, PADI4, SPP1, SPATA31G1,
DDX4, LHX9, PGLYRP3, NKX2-2, SP5, LOC100134368, LOC100288123, TMC2, NSG2, KCNV1, GBP5, RUSC2, UGT1A1, FYB2, ST6GALNAC1, CYP4B1, CYP2J2, ABCA13, CAPN11, CNIH2, TGM5, ZFP3, SPRR3, KCNQ2, SLC35D3,
HEMGN, SCUBE1, ATP4A, AXIN1, CLEC1B, MORN5, WNT4, CIMIP5, UNC45B, WFDC5, EPO, SOX21, DYDC1, CYP2A13, PALMD, BGN, RCBTB2, CDH18, SLITRK6, CELF3, TTLL2, CHRNA4, TRIM63, CHRNB1, GOLGA6L6,
SPAM1, U2AF1L4, TOGARAM2, SPG7, IL34, POU3F2, ARNT2, FOXB1, KRTAP4-5, FOXS1, TOX2, CMA1, HIGD1B, CCL7, CFH, CST9L, MON1A, POU5F1B, DUSP6, DDC, RARRES1, DEFB132, CCDC141, UROC1, PAK5,
FXYD6, WDR25, TMPRSS4, CLECL1, STK40, ZNF521, CREG2, ZNF517, PI3, R3HDML, TRIML1, APOL3, SHISA9, KCNG1, PCDHGB6, GRK7, HTR1B, ALDH3A1, RSPH14, KRTAP2-1, APOF, CCDC70, TARP, GBGT1, ZNF497

Perturbed factor: TP63 (DataSet_01_201)
